GSE110569 C57Bl6-alb-SREBP-1 Mm Chip Liver
Homo sapiens, Enrichr library Diabetes Perturbations GEO 2022

Study: GSE110569
Set type: genes differentially expressed in disease samples or models against controls
Resource: https://appyters.maayanlab.cloud/#/Gene_Expression_T2D_Signatures

Down-regulated or lower (127):
- ACKR5 (atypical chemokine receptor 5)
- ARPC3 (actin related protein 2/3 complex subunit 3)
- ARRDC3 (arrestin domain containing 3)
- ATF7 (activating transcription factor 7)
- ATG13 (autophagy related 13)
- ATN1 (atrophin 1)
- ATXN2 (ataxin 2)
- C1QB (complement C1q B chain)
- C1QC (complement C1q C chain)
- C3AR1 (complement C3a receptor 1)
- CCDC122 (coiled-coil domain containing 122)
- CCL3 (C-C motif chemokine ligand 3)
- CCL5 (C-C motif chemokine ligand 5)
- CD52 (CD52 molecule)
- CD68 (CD68 molecule)
- CD74 (CD74 molecule)
- CHMP4B (charged multivesicular body protein 4B)
- CISH (cytokine inducible SH2 containing protein)
- CITED2 (Cbp/p300 interacting transactivator with ED-rich tail 2)
- CKS1B (CDC28 protein kinase regulatory subunit 1B)
- CRTC2 (CREB regulated transcription coactivator 2)
- CSNK2B (casein kinase 2 beta)
- CSPP1 (centrosome and spindle pole associated protein 1)
- CTDNEP1 (CTD nuclear envelope phosphatase 1)
- CXCL10 (C-X-C motif chemokine ligand 10)
- CXCL13 (C-X-C motif chemokine ligand 13)
- CXCL9 (C-X-C motif chemokine ligand 9)
- DBP (D-box binding PAR bZIP transcription factor)
- DDT (D-dopachrome tautomerase)
- DNASE1L3 (deoxyribonuclease 1L3)
- EFEMP1 (EGF-like fibulin extracellular matrix protein 1)
- EIF4EBP2 (eukaryotic translation initiation factor 4E binding protein 2)
- EMP3 (epithelial membrane protein 3 (MAM blood group))
- ERBB4 (erb-b2 receptor tyrosine kinase 4)
- EXTL1 (exostosin like glycosyltransferase 1)
- FAM111A (FAM111 trypsin like peptidase A)
- FAM168A (family with sequence similarity 168 member A)
- FCER1G (Fc epsilon receptor Ig)
- FITM1 (fat storage inducing transmembrane protein 1)
- FXYD1 (FXYD domain containing ion transport regulator 1)
- FXYD5 (FXYD domain containing ion transport regulator 5)
- GNAT1 (G protein subunit alpha transducin 1)
- GPATCH8 (G-patch domain containing 8)
- GPX6 (glutathione peroxidase 6)
- HCFC1R1 (host cell factor C1 regulator 1)
- IFI30 (IFI30 lysosomal thiol reductase)
- IL1A (interleukin 1 alpha)
- IL22RA1 (interleukin 22 receptor subunit alpha 1)
- INHBE (inhibin subunit beta E)
- KLF10 (KLF transcription factor 10)
- KLHDC7A (kelch domain containing 7A)
- KRTCAP2 (keratinocyte associated protein 2)
- LAPTM5 (lysosomal protein transmembrane 5)
- LCN2 (lipocalin 2)
- LRG1 (leucine rich alpha-2-glycoprotein 1)
- LRTM1 (leucine rich repeat transmembrane protein 1)
- LSM2 (LSM2 homolog, U6 small nuclear RNA and mRNA degradation associated)
- MAP1LC3A (microtubule associated protein 1 light chain 3 alpha)
- MARK2 (microtubule affinity regulating kinase 2)
- MED25 (mediator complex subunit 25)
- MN1 (MN1 proto-oncogene, transcriptional regulator)
- MNDA (myeloid cell nuclear differentiation antigen)
- MOSPD3 (motile sperm domain containing 3)
- MRAS (muscle RAS oncogene homolog)
- MT-ND6 (mitochondrially encoded NADH dehydrogenase 6)
- MTMR9 (myotubularin related protein 9)
- MYC (MYC proto-oncogene, bHLH transcription factor)
- MYL9 (myosin light chain 9)
- MYO9A (myosin IXA)
- NFIX (nuclear factor I X)
- NLRC5 (NLR family CARD domain containing 5)
- NNT (nicotinamide nucleotide transhydrogenase)
- NR1D1 (nuclear receptor subfamily 1 group D member 1)
- NR1D2 (nuclear receptor subfamily 1 group D member 2)
- NXPE2 (neurexophilin and PC-esterase domain family member 2)
- ONECUT1 (one cut homeobox 1)
- ORM2 (orosomucoid 2)
- PFN1 (profilin 1)
- PHACTR4 (phosphatase and actin regulator 4)
- PHLDA1 (pleckstrin homology like domain family A member 1)
- PLAC8 (placenta associated 8)
- PLVAP (plasmalemma vesicle associated protein)
- POLR2L (RNA polymerase II, I and III subunit L)
- PPARG (peroxisome proliferator activated receptor gamma)
- PRR12 (proline rich 12)
- PRR14L (proline rich 14 like)
- PRRC2A (proline rich coiled-coil 2A)
- RARRES1 (retinoic acid receptor responder 1)
- RBPMS (RNA binding protein, mRNA processing factor)
- RGS1 (regulator of G protein signaling 1)
- RGS16 (regulator of G protein signaling 16)
- RIN3 (Ras and Rab interactor 3)
- RNASEK (ribonuclease K)
- RNF44 (ring finger protein 44)
- RPS10 (ribosomal protein S10)
- RPS29 (ribosomal protein S29)
- RYBP (RING1 and YY1 binding protein)
- S100A11 (S100 calcium binding protein A11)
- SAA1 (serum amyloid A1)
- SAA2 (serum amyloid A2)
- SCAND1 (SCAN domain containing 1)
- SERPINA12 (serpin family A member 12)
- SERPINA7 (serpin family A member 7)
- SETD1B (SET domain containing 1B, histone lysine methyltransferase)
- SH3BGRL3 (SH3 domain binding glutamate rich protein like 3)
- SLAIN2 (SLAIN family member 2)
- SNAPC5 (small nuclear RNA activating complex polypeptide 5)
- SNRPC (small nuclear ribonucleoprotein polypeptide C)
- SNRPG (small nuclear ribonucleoprotein polypeptide G)
- SP140 (SP140 nuclear body protein)
- SPI1 (Spi-1 proto-oncogene)
- SUCNR1 (succinate receptor 1)
- SYVN1 (synoviolin 1)
- TNS2 (tensin 2)
- TOX (thymocyte selection associated high mobility group box)
- TRMT112 (tRNA methyltransferase activator subunit 11-2)
- UBA52 (ubiquitin A-52 residue ribosomal protein fusion product 1)
- UBALD1 (UBA like domain containing 1)
- UBE2R2 (ubiquitin conjugating enzyme E2 R2)
- UBL5 (ubiquitin like 5)
- UCP2 (uncoupling protein 2)
- VNN1 (vanin 1)
- WBP2 (WW domain binding protein 2)
- WDR83OS (WD repeat domain 83 opposite strand)
- WIPF1 (WAS/WASL interacting protein family member 1)
- ZFP36 (ZFP36 zinc finger CCCH-type)
- ZFP36L1 (ZFP36 like 1 zinc finger CCCH-type)
